Organism: Homo sapiens
Source: Harmonizome dataset Tahoe Therapeutics Tahoe 100M Perturbation Atlas
Set type: drug perturbation
Association: gene-drug perturbation associations by differential expression of gene following drug perturbation
Measurement: gene expression by RNA-seq

Increased expression (100):
EGFR, B2M, AHNAK, TRIO, EIF1, RPL19, PTPN14, IGFBP3, TMSB10, SERPINE2, SPATS2L, SET, GOLGB1, ERO1A, NUCKS1, TPT1, SQSTM1, ELL2, RPL37, EHBP1, NAP1L1, RPL23, MYO1E, GAPDH, ARID4B,
NPM1, HNRNPU, CCNI, TPR, GBE1, AK1, P4HA1, FTH1, ZSWIM6, PKM, PGK1, FMNL2, DNAJC5, RPL5, IQGAP1, ANXA2, IGF2BP2, HSPA5, KMT2C, ITCH, HSP90AA1, USP34, RTN4, RBM39, ANKRD11,
MED13L, SCD, TBC1D8, S100A10, RPL12, MMAB, NAMPT, FTL, GNPDA1, FOXP1, PCBP2, MARCHF6, HERC4, PABPC1, MED13, MATR3, KDM3A, EPS8, KANSL1, PDE8A, PDIA3, HSP90B1, CANX, RPS12, RPL37A,
PICALM, ZBTB20, DSPP, YWHAZ, ROBO2, MT2A, RPS3, HELZ, CDH13, RPS6, AFF4, LPP, AKAP13, NPAS2, SMAD3, RPL34, RUNX1, RPLP1, CXCL8, ALCAM, MYOF, RAD51B, CDKAL1, LRRFIP1, RPL26

Decreased expression (100):
PDE10A, EFNA5, RORA, NALF1, SGIP1, DOCK4, FNDC3B, CD55, ERRFI1, FNDC3A, PTPRM, FLNB, ASH1L, POTEF, BPTF, APLP2, MAML3, SEMA3A, PHLDB2, EPB41L3, NHSL1, PPFIBP1, TBC1D5, MBD5, FAM13A,
TIMP3, ARB2A, MYCBP2, RPS27A, RAB7A, TBC1D22A, WSB1, ADAMTS6, IMMP2L, EXT1, HMGA2, SND1, SRGAP1, ROBO1, GRB10, NBEAL1, SERPINE1, PRKCA, ADARB2, AGAP1, GOLGA4, MBNL2, PARD3, PTK2, COG5,
SMYD3, RPL9, RABGEF1, NIPBL, NFAT5, PAPPA, CTNNA1, NAV2, USP15, PSD3, RPS13, NCOR1, RBPJ, PITPNC1, ASPH, DGKD, TTC3, IRF2BP2, FBXW7, SMURF1, SETD5, CD44, SEC31A, PTPRN2, MAP4K4,
GMDS, RBM25, INTS6, PTPN12, RPS19, PDLIM5, S100A6, CNOT2, GPC6, RPS23, LRBA, MAML2, NKD1, SIPA1L3, MGAT5, ACTG1, RPLP0, BABAM2, MACF1, PDE4D, HOOK2, PLOD2, KLF12, RPS16, VCL

Set: ULK-101_NCI-H596
ULK-101 perturbation in NCI-H596 cell line (Tahoe Therapeutics)
